# Landscapes Hepatoma Grown Scaffolds GSE142206 1

Organism: Homo sapiens
Source: Enrichr library RNAseq Automatic GEO Signatures Human
Set type: genes differentially expressed between conditions of a GEO RNA-seq study

Up-regulated or higher (250):
A2M, ABCC3, ADAMTS10, ADAMTSL4, ADM2, AEBP1, AGT, AK7, ALB, ALDH3B1, ALDH6A1, ANKRD1, ANKRD9, ANPEP, AP000349.1, AP000349.2, ARHGEF25, ARHGEF40, ARPIN, ASAP3, ASNS, ASNSP1, ATF3, ATP8B3, BAHCC1,
BCL6, BDNF, BEST1, BRSK1, BTN3A2, C1orf210, C1QTNF6, C1RL, C22orf46P, CA14, CACNB3, CALCOCO1, CARMIL3, CARS1, CBX7, CCN1, CCN2, CCNB1IP1, CCND1, CCNI, CD55, CDH1, CDH23, CEACAM1, CEBPG,
CELSR2, CFAP43, CFAP92, CFB, CHRD, CHST3, COL11A1, COL1A1, COL6A1, COL6A2, COL7A1, CPA2, CPM, CPQ, CPT1A, CREB3L1, CRELD1, CRTAP, CRTC1, CTDSPL, CTSF, DAPK2, DBP, DCHS1, DENND3,
DEPP1, DGKA, DIRAS1, DLG4, DNM1, DOC2B, DRAM2, DUSP5, DYDC2, EBF4, EEF1A2, EHD2, EIF1, EML2, ENO2, ENTPD2, EPB41L1, ERP27, F7, FADS6, FER1L4, FLNC, FOXO4, FUT1, GDF15,
GGT1, GNAZ, GNG4, GNG7, GPSM1, GPT2, H1-0, HAL, HAMP, HECA, HEMK1, HERPUD1, HIP1, HPN, IGBP1, IGF2BP2, INHBE, INPP5J, IRS2, JDP2, KAZALD1, KCND1, KCNK6, KDM6B, KIF5C,
KIZ, KLF9, KNG1, KREMEN1, LAMB2, LDLRAD4, LETMD1, LGMN, LIPH, LMNTD2, LPCAT4, LRATD2, LRP10, LRP11, LTA4H, LTBP4, MASP1, MCAM, MCEE, MCF2L, MEIS3, MFGE8, MICAL1, MMP11, MTHFD2,
MTRNR2L12, MVP, MYO15B, NATD1, NDRG4, NFIC, NLGN2, NOL4L, NOTCH3, NPC2, NR0B2, NR4A1, OLFML2A, OVGP1, PAN2, PBXIP1, PCK2, PDK4, PFKM, PHF21A, PHGDH, PHYKPL, PIM1, PLAAT3, PLCD1,
PLTP, PLXND1, PNRC1, POU2AF2, POU2AF3, PPM1M, PRAME, PRR36, PRSS16, PSAT1, R3HDM2, RARG, RASA4, RCN1, RIMS3, RNF112, RNF215, RP11-295K3.1, RP11-419C5.2, RP11-515E23.1, RTN4RL2, SCIN, SCNN1A, SECTM1, SEMA3B,
SEMA4G, SERPINA6, SERPING1, SESN2, SEZ6L2, SFXN3, SGSM1, SH3BP2, SIDT2, SLC1A5, SLC1A7, SLC38A3, SLC43A1, SLC44A2, SLC4A3, SLC6A16, SNHG32, SOSTDC1, SPINT1, SPOCK2, SPRY1, SRGAP3, ST3GAL6, STC2, STN1,
SYTL1, TESK2, TESMIN, TEX19, TFPI, TFR2, THBS3, TJP3, TLCD2, TLE2, TMEM167B, TMEM38A, TNFRSF14, TRAF1, TRIM16, TRPV2, TXNIP, ULBP1, UNC5B, VWA5B2, WIPI1, YPEL3, ZFAND1, ZFP90, ZSWIM4

Down-regulated or lower (250):
CAPZA1, ADRA2C, TTC27, NUDT15, RCC1L, LETM1, SRSF1, RBM19, PDIA4, NME1, TFDP1, SLFN11, PSMC2, ZWINT, GSS, TPGS2, MCM4, NQO1, CRYBG1, KEAP1, EIF3C, NUSAP1, ENC1, PSMC1, PAICS,
TRIM26, CCNB1, HSP90AA1, UTP4, BCLAF1, CASP6, PKIB, EI24, CHORDC1, PPL, LAP3, ADI1, UBD, ABCF2, TIPE1, POP1, TPM3, PGAM5, CA2, VCP, TUBA1B, NAT10, RACGAP1, SPAG5, UBE2A,
LINC02693, KPNA2, IRAK1, ORC3, KIF20A, PSMD14, TBK1, CHD1L, CCT3, HNRNPR, RASSF3, MTA2, HNRNPM, SACK1D, PCDH9, HNRNPA2B1, DDX23, NOP14, TAF5L, RBM3, EXOSC3, L3MBTL2, NCAPG, GLMN, MT1X,
RRM2, GPX3, MAP1A, LMNB2, ICMT, CLSPN, QTRT2, ESCO2, EFTUD2, MTHFD1, TCTA, WDR5, PDCL3, BUB1B, TSLIG3A, SPDL1, TFB2M, BUB1, PLK1, TSR1, ZPR1, PREP, BRI3BP, HSD3B7, AMMECR1,
CACYBP, RIOK2, MLLT11, TSN, CCT2, MTCH2, MCCC2, POLR1A, HNRNPL, SRSF3, STIP1, CDC25A, TRA2B, TNFAIP2, DCAF13, KIF4A, NOL11, PSMD2, DNAJA1, TOP1, GRWD1, NF2, AP2M1, PIMREG, FAM111B,
NOL6, ECD, CEP55, KIF23, PRPF4, HDGF, TUBB4B, VPS45, HSPH1, DLGAP5, SLX4, XPO6, MT1F, RABEPK, MYBBP1A, TAX1BP3, C8orf33, TP53, PSMD6, SART3, ATF5, MRPL35, NIPSNAP3A, TIGAR, RP11-673C5.1,
CTR9, TRPA1, ODC1, PSME3, MMP24, RBM8A, TIMCC, CTPS1, G6PD, DPH2, NOP2, FECH, PA2G4, GTF3C6, IPO4, YARS2, DPP3, CAVIN2, PSMB2, DNAJC2, PTDSS1, HSPA8, POLR1G, NES, HNRNPA3,
PSMD1, TMEM200A, SRM, DHX37, FAIM, CALR, TRA2A, PSMC6, CDCA2, TOMM40L, POGLUT3, ARMC6, PSMB10, E2F8, ISOC1, PFN1, SNRNP25, TOR3A, CDCA8, EIF2S1, ACTB, TRIP13, LSG1, SHCBP1, CC2D1B,
RIOX2, TRUB2, PSMD12, MYCBP, SLC2A6, RBM14, MELK, NACC1, TPX2, YBX1, WDR77, PRKAR1B, CCNA2, AGMAT, CCNE2, TUBA1C, UTP15, WDR4, UNKL, GINS1, PNO1, ELAC2, SLC5A6, UHRF1, TARDBP,
INTS13, PPP2R1B, SF3B3, SPP1, ARL6IP1, MPHOSPH6, EZH2, ISM1, ALDH8A1, SRSF7, CENPO, MCM10, HNRNPAB, MRPL3, GTSE1, UBE2N, ESPL1, MESD, TTC1, AHSA1, DDX46, PSMD3, GPATCH4, PSMD11, CCNF

Study: GSE142206
